# SPCS1

Organism: Homo sapiens
Source: CM4AI KOLF21J CRISPRi Gene Perturbation Atlas, Harmonizome

Up-regulated genes (256):
FGF6, DSPP, MRPS34, NPFF, SMAD5, ARMC9, NR5A2, ALDH3B1, S1PR5, TUBA4B, TWNK, ADAMTS10, LYPLA1, KDR, SERTAD3, RNF17, OTOF, TGM6, PBOV1, SLC9A2, CD79A, IZUMO1, REG1A, ANXA1, AFAP1L2,
SYNPO2L, MOBP, P2RY13, PTPRM, TSGA13, CAPN6, SRMS, CDH22, RMC1, TGM2, FRMD1, ACAT2, ZC3H12D, LRRIQ4, KHDC1L, ERFE, NAA11, TSPAN8, DRD2, CFAP141, SLC22A11, PRR18, TLX3, SP9, CRYBA1,
RERG, PDE3B, RXFP2, SPDYE6, PRPH, CROCC2, CIMIP6, SULT1A3, HIVEP3, SH3YL1, GCNT3, PKHD1L1, SRFBP1, SHISA8, FGF11, CABCOCO1, AGT, CLEC3A, EFCAB10, CCDC169, B4GALNT1, LOC124906892, MOV10L1, CAPSL, CYP2J2,
C9orf43, OR56A4, WFDC1, PCNA, CELF6, MAB21L2, MUL1, INHBB, OTUD6B, FRS2, DCTN1, FMOD, KCNJ15, USP12, SIDT1, OR52H1, DNAAF8, ATP2B1, FGF16, GPT, PLAAT2, TSNAXIP1, PRB4, MC5R, SMYD5,
TSHZ3, MYOCOS, PHB1, PTPRZ1, ATP10B, DNAAF6, C7orf57, OR6A2, MOS, BTLA, MEIKIN, TMPRSS13, UBE2M, EBPL, IGFL3, WNT9B, CDH4, GABRA6, SULT2A1, CBFA2T3, ZMAT5, ECHDC1, PDE12, EMP1, CNTRL,
SHCBP1L, USP20, ZNF157, SPRR2E, SFXN3, ZFYVE21, ADRA1B, CYP1A1, GMNC, STRIT1, NKX6-1, CSTF3, ITK, NAPSA, OSBPL3, MIA, NT5C1A, HSP90AA1, CABP7, PRODH2, CNR2, MS4A14, C2CD4B, MFAP5, RRAD,
CHST12, KLHL1, C8orf48, NFU1, CNTN3, NBPF20, TCTN1, HNRNPUL1, ADAP1, SLC36A3, RABGEF1, IMPG2, CSNK2A3, WNT16, SPDYE17, ZFPM2, VN1R1, CLPTM1L, OR2T8, ALDH8A1, OR4N2, TRAPPC5, SPATA32, ZG16, CFAP47,
SOSTDC1, HSPB9, P2RY8, PTGS1, ADGRG1, MAP3K19, CFAP107, ADAM29, CD2, CLEC6A, SLC11A1, ZNF804A, SPMIP8, UCP3, KASH5, ALAS2, TAS2R60, VSIG8, SDSL, STAG3, TRIM7, MYL10, RRAS, EMSY, ACKR2,
POM121L2, COL11A1, CXCR2, IL12RB1, RABEP1, DNAH12, ZP1, BTN1A1, HCLS1, NKX6-2, LOC124906010, FOXG1, NUTM2A, SLC1A4, RAB19, FCRLB, IRF7, APOC2, RSPO3, POU2AF1, GALR3, CD44, RHAG, SPATS1, PLCD4,
TRPC6, LSMEM1, CD300LF, STING1, LRG1, TNFRSF19, GCNT1, NEURL3, SCNN1D, MRAP, WFDC5, PPP1R3G, IYD, SMIM9, TNIK, TLR7, PADI4, COX6A1, IGF2, SDK1, PPIB, NPY2R, MCM3AP, ICE2, ROPN1L,
NAE1, SELE, ISL1, SHISA3, TWIST1, NUDT18
